Gene list: 17beta-estradiol_human_MCF-7 cells_GSE5840_ligand:84
Species: Homo sapiens
Database: Enrichr library Ligand Perturbations from GEO
Study: GSE5840
Set type: genes differentially expressed after treatment with a ligand
Resource: http://www.ncbi.nlm.nih.gov/geo/

Up-regulated or higher (353):
DCTPP1, IGFBP4, CCDC86, PRELID1, SNRPD1, ATP6V1F, UBE2T, LYSMD2, TOMM6, RBBP8, HSPA8, ABCE1, NHP2, COX5A, KRT18, CHCHD3, NDUFAF2, MLPH, CELSR2, TIMM9, NELFE, AP1S1, CNBP, RPS26, BCL11B,
MICOS10, POP7, SRSF2, NOPCHAP1, MDH2, XPOT, GON7, SFN, DDX21, DIMT1, WDR12, RAB5IF, SLC22A5, RPL8, TPD52L1, GGCT, EIF5, KARS1, ATF4, PFN1, BRK1, UQCRFS1, FAM216A, GCSHP5, NOP58,
RRS1, PNP, TMED8, TSKU, THOC7, CACYBP, NRIP1, HMGN1, SNHG6, PTMA, STC2, CROT, POLR2K, CISD1, DDX39A, C1QBP, TMEM258, MTHFD1, CCT3, SYNDIG1, SIAH2, H2AZ1, PRMT6, CYC1, TST,
PTMAP5, C14orf119, NDUFS5, MCM7, SLBP, SRP9, YWHAG, NDUFAB1, ARPP19, LDHA, NOP10, TUBA1A, TFRC, GTF3A, RSL1D1, EIF4A3, MRPL14, PAICS, PPM1K, NIP7, MRPS17, POLR1C, OAZ1, NOP16, DKC1,
GSTO1, KRT8, MRPL49, PODXL, MRPS21, PSMB5, SGPP1, ISOC1, CMC2, CEBPB, OTUD6B, PCBP1, C18orf32, SLC7A5, RAB31, BOLA3, ENOPH1, MAD2L1, XBP1, NXT1, UNG, TMEM164, MT-CO3, DIO3, NPIPB5,
PRAG1, PSMA3, PRSS23, PARD6B, MARCKSL1, ATP5F1E, MIR1244-3, PEBP1, DBF4, SNRPB, JUND, ISCU, MTHFD2, PDZK1, IMP3, HMGB3, TCEAL4, NSA2, DNAJA3, SEC61G, NOLC1, NPM1, GMNN, UBE2N, FGFBP2,
CALCR, ZNF593, RPL7L1, EIF4A1, NSUN5, SOD1, RAN, SYBU, NOL7, KRT19, UBE2NL, EOLA2, MRM2, TMEM138, CALM2, LOC728825, ATP5PF, PPA1, IARS1, COPS9, UHRF1, TMEM64, SEH1L, MRPL36, BATF,
PUS7, RPL39, SF3B5, VRK1, TMEM167A, CLIC3, PIGY, SEC61B, POLE3, PLEKHH1, TIAM1, PSME2, MREG, ILF2, YBX1, RBM3, ATP5MK, UBA2, NME1, ZNG1A, SLC26A2, EEF1E1, NAA50, UGDH, ACTL6A,
FAU, NHERF1, SMIM15, RSL24D1, LOC285812, PTGES3, NAA20, SLIRP, ATP5MF, GAR1, RPL36, ETF1, HSPE1, RPIA, TRIM28, BLVRB, POLR2G, AIMP2, NAF1, HPRT1, RUVBL1, WDR3, NOB1, RIOX1, CCNB1IP1,
PPIF, MRPL32, RPP40, CHAC2, MRPL15, GLO1, TAF9, GAB2, NBPF11, RTL6, COA4, TMEM243, TATDN1, GTF2H2, TPBG, CHCHD2, BOLA2, SBDS, EIF2S1, CFAP20, NOP56, EIF3M, NDUFS6, DCAF13, KLF10,
HAUS1, KCNK6, MYB, MED24, MRPL16, TOMM5, WDR74, SULF2, EGR3, LRRC58, IFRD1, CFL1, PRR13, PTP4A2, RBM4, MAT2A, AREG, POLR2H, AHSA1, GTF3C6, RPL22L1, PABPC3, PRDX1, PTRH2, SNHG1,
ALKBH2, PRKAG2-AS1, CCT2, TMSB4X, HK1, SRP19, HDGF, GLRX5, PHB1, NCBP2AS2, TRA2B, CCT5, HNRNPAB, MYOF, PSMG1, FBL, SRSF7, RBBP7, RPL5, NBPF15, MYC, TOMM20, ERH, CDV3, OSTC,
MT2A, HSPB8, SLC3A2, MT-ND3, DYNLL1, PGAM1, PSMD8, HSP90AB1, ZFYVE21, GNPNAT1, HIF1A, APEX1, H2BC12, MRPS23, BRI3BP, FABP5, NUP35, GLRX2, ATP5ME, CYCS, ODC1, POLR1G, ARPC3, SNRPG, MRPL3,
TFAP2C, TRIAP1, RRP15, HDDC2, DNAJC2, ZNF185, STRA13, CDK4, NBPF10, TMEM135, NEDD8, COPS3, SYNE3, TIMM8B, HNRNPC, PFDN4, PCNA, MRFAP1, PNMA1, COPS5, CA12, SNRPF, NPY1R, FUNDC2, CCND1,
EIF4H, BCAS2, TMEM14C

Down-regulated or lower (247):
CLDN12, UBB, PPP3CA, TMEM65, SUSD6, SLC12A2, REEP5, INSIG1, LXN, SYTL2, RPLP1, RPL18AP3, UBC, CYTOR, EFNA1, UBR7, RPL24, ANXA2P2, BCAP31, MT-ND4, RPL34, ERBB3, SPPL2A, CREB3L4, RPL23A,
IRF2BPL, DHCR24, TXNIP, RPL28, GRB14, CDKN1B, ATP1B1, RPS23, RPL12, SLC16A14, PMP22, BEX3, EPCAM, CEP15, LBR, RPL13AP6, EEF1A1, LOC100507328, PDLIM1, NCOA3, TP53INP1, NPTN, TUBB, KLHDC2, C6orf62,
EEF1G, TM7SF2, HMGB2, RPS2, RACGAP1, RPL9, HS6ST2, VMP1, ID2, FDPS, RPS20, MT-CO2, RRM2, APPBP2, KYNU, ZKSCAN1, CLSTN1, PNRC1, SLC38A1, ELOVL7, LRATD1, JUP, H3-3B, POLR2J, ATP2B1,
HNRNPA1P10, UBA52, MGST1, H3P6, RPS11, PTGER4, RFX5, CETN3, SERINC1, LOC727820, FLNA, RPL13, OAT, RPLP0, RPS27, UBE4A, STAG2, BASP1, TOP2B, RAB13, CDIPT, HLA-A, HMCN1, EMP2, RPL36A,
COX6A1, RPL19, NDUFB1, H2AC19, C17orf58, COX8A, TMBIM6, TMEM150C, TIMP1, NR3C1, ARL6IP1, SEL1L, NRCAM, CERS2, RND3, CRISPLD2, RPL35, PIK3R3, ITGAV, KIF5B, MT-ND2, BRIP1, SERPINH1, PPP1R15B, HMMR,
TMEM59, SCD, TOMM7, COPB1, NPNT, SDC4, TMEM41B, LOC100505971, PTPRK, RPL7A, SELENBP1, TPT1, SRGAP2C, ZDHHC7, FRMD6, ZNF217, ATP9A, FAT1, TMEM205, COX7A2, RPLP0P6, MYO1B, SPDEF, ABHD3, CD24,
TSC22D1, FBXO33, SHISA2, SEM1, S100A10, BTG1, GNAS, ABCG1, MOAP1, RPS19, ACSL3, KTN1, DDIT4, ANXA2, LRATD2, RPL30, HSPA1A, MGME1, MYADM, RPS6, ITM2B, RPL29, PAN3, RPL37A, SERINC3,
RPS15, TUBA1C, CD63, PNPLA8, PRKAR2B, MAGED1, MCCC1, PMPCB, TACSTD2, STK26, TMEM60, H4C3, NACA, RNF139, GATA3, SLITRK6, NDUFB9, TRIM37, TMBIM4, PCSK9, TMT1A, LOC653602, NDUFV2, TUFT1, LINC00623,
RPS8, RPL17, SNHG8, RPL27A, GTF2IP1, DDR1, TUBD1, H2BC5, IDH1, DAAM1, PPT1, GRN, INTS2, NACA4P, FUT8, NUCKS1, NHSL3, HSPB1, NME7, KDELR1, LITAF, STARD4, CCNG2, SLC35A1, GANAB,
JKAMP, NPC2, IER3, MSMO1, ID1, RPS18, HMGN2, DPYSL2, ID3, MYO5C, SETD1B, BMP7, S100A11, DLGAP5, ATOSA, PSAP, F11R, RPL32, DSP, RPL13A, IRX3, RPL41
